Gene list: LJP009 A549 24H-PD-0325901-1.11
Species: Homo sapiens
Database: Enrichr library LINCS L1000 Chem Pert
Set type: genes differentially expressed after treatment with a drug or compound
Resource: https://clue.io/

Up-regulated or higher (64):
ABHD4 ADAMTS1 AMACR APOD ASS1 ATP2B4 C3 CDKN1C CDKN2A CLU COL1A1 COL4A1 COL4A2 COL5A1 COLEC12 CX3CR1 CYP1A1 DDX17 DEPP1 DNAJB2 DSP DUSP1 EFEMP1 EFNA1 ERBB2
FOLR1 GADD45B GATA3 GDPD5 HMOX1 HPGDS IFI27 IL32 KIFAP3 LAMA3 LAMA4 LAT2 LOX MAF MSRB2 MYO6 NPEPL1 NREP OPTN OSR2 PDCD4 PDZD2 PERP PFKL PPIC
PXDN RAB9A RCAN1 REEP1 SCARB1 SERPINE1 SMYD3 SOX4 SPOCK2 SPON2 SYNGR3 TGFBR3 TXNIP VAT1

Down-regulated or lower (45):
NOP16, GMNN, PMAIP1, DKK1, NTS, NPY1R, IER3, HMGA1, SPRY4, PHLDA2, H4C3, MPO, SLC35F2, SFRP1, ARL4C, TMEM158, ST3GAL5, DEFA4, NET1, DUSP4, ORC6, MTHFD2, PLAT, PHLDA1, DBF4,
SLC20A1, NTRK2, FOSL1, ASPH, NPY, DUSP6, CXCL1, SQOR, CCND1, SPRY2, NETO2, RRM2, CEACAM1, KCTD12, MMP9, HSPH1, CXCL8, CCL2, CDC6, VCAN
